Organism: Homo sapiens
Source: Enrichr library LINCS L1000 Chem Pert
Set type: genes differentially expressed after treatment with a drug or compound
Resource: https://clue.io/

Up-regulated or higher (65):
- PDZK1 (PDZ domain containing 1)
- CDKN2C (cyclin dependent kinase inhibitor 2C)
- HAUS4 (HAUS augmin like complex subunit 4)
- EFNA1 (ephrin A1)
- MINDY1 (MINDY lysine 48 deubiquitinase 1)
- UBE2A (ubiquitin conjugating enzyme E2 A)
- ST13 (ST13 Hsp70 interacting protein)
- ADH6 (alcohol dehydrogenase 6 (class V))
- FGFR3 (fibroblast growth factor receptor 3)
- KLF4 (KLF transcription factor 4)
- GPRC5B (G protein-coupled receptor class C group 5 member B)
- CD163 (CD163 molecule)
- CEBPA (CCAAT enhancer binding protein alpha)
- C14orf132 (chromosome 14 open reading frame 132)
- XIST (X inactive specific transcript)
- ABCA1 (ATP binding cassette subfamily A member 1)
- GSTA1 (glutathione S-transferase alpha 1)
- TCTN1 (tectonic family member 1)
- GOLGA8H (golgin A8 family member H)
- KCNK1 (potassium two pore domain channel subfamily K member 1)
- CDK19 (cyclin dependent kinase 19)
- CD14 (CD14 molecule)
- ADH1B (alcohol dehydrogenase 1B (class I), beta polypeptide)
- NIPSNAP1 (nipsnap homolog 1)
- SESN1 (sestrin 1)
- AP1S2 (adaptor related protein complex 1 subunit sigma 2)
- DDIT4 (DNA damage inducible transcript 4)
- RBKS (ribokinase)
- GSTA4 (glutathione S-transferase alpha 4)
- CES2 (carboxylesterase 2)
- GPNMB (glycoprotein nmb)
- SNX10 (sorting nexin 10)
- PSPH (phosphoserine phosphatase)
- LMO2 (LIM domain only 2)
- CAT (catalase)
- SLC4A4 (solute carrier family 4 member 4)
- SAMM50 (SAMM50 sorting and assembly machinery component)
- SNN (stannin)
- MTMR11 (myotubularin related protein 11)
- NUPR1 (nuclear protein 1, transcriptional regulator)
- CCNG2 (cyclin G2)
- BEX3 (brain expressed X-linked 3)
- DUSP1 (dual specificity phosphatase 1)
- DAPK1 (death associated protein kinase 1)
- GPER1 (G protein-coupled estrogen receptor 1)
- SEMA5A (semaphorin 5A)
- APOE (apolipoprotein E)
- LAMA3 (laminin subunit alpha 3)
- DMD (dystrophin)
- UGT2B15 (UDP glucuronosyltransferase family 2 member B15)
- CCDC92 (coiled-coil domain containing 92)
- TSKU (tsukushi, small leucine rich proteoglycan)
- WWOX (WW domain containing oxidoreductase)
- PDZD2 (PDZ domain containing 2)
- MS4A6A (membrane spanning 4-domains A6A)
- MLF1 (myeloid leukemia factor 1)
- NXT2 (nuclear transport factor 2 like export factor 2)
- HMOX1 (heme oxygenase 1)
- TNFSF10 (TNF superfamily member 10)
- ACAA1 (acetyl-CoA acyltransferase 1)
- GPM6A (glycoprotein M6A)
- HSDL2 (hydroxysteroid dehydrogenase like 2)
- ALDH1A1 (aldehyde dehydrogenase 1 family member A1)
- ELP1 (elongator acetyltransferase complex subunit 1)
- HOXA5 (homeobox A5)

Down-regulated or lower (97):
- ACTN1 (actinin alpha 1)
- AKAP12 (A-kinase anchoring protein 12)
- ALDH1A3 (aldehyde dehydrogenase 1 family member A3)
- AMIGO2 (adhesion molecule with Ig like domain 2)
- AQP3 (aquaporin 3 (Gill blood group))
- ATP1B1 (ATPase Na+/K+ transporting subunit beta 1)
- ATP2A2 (ATPase sarcoplasmic/endoplasmic reticulum Ca2+ transporting 2)
- BCL11A (BCL11 transcription factor A)
- CCDC86 (coiled-coil domain containing 86)
- CD9 (CD9 molecule)
- CEACAM1 (CEA cell adhesion molecule 1)
- CEMIP2 (cell migration inducing hyaluronidase 2)
- CHST2 (carbohydrate sulfotransferase 2)
- COL6A3 (collagen type VI alpha 3 chain)
- CST7 (cystatin F)
- CXCL8 (C-X-C motif chemokine ligand 8)
- CYTL1 (cytokine like 1)
- DNAJA3 (DnaJ heat shock protein family (Hsp40) member A3)
- DUSP5 (dual specificity phosphatase 5)
- DUSP6 (dual specificity phosphatase 6)
- ELOVL1 (ELOVL fatty acid elongase 1)
- ENO2 (enolase 2)
- EPHA2 (EPH receptor A2)
- EREG (epiregulin)
- ESR1 (estrogen receptor 1)
- EZR (ezrin)
- FAM3C (FAM3 metabolism regulating signaling molecule C)
- FHL2 (four and a half LIM domains 2)
- FOSL1 (FOS like 1, AP-1 transcription factor subunit)
- FUT8 (fucosyltransferase 8)
- GLRX (glutaredoxin)
- GSPT1 (G1 to S phase transition 1)
- HBD (hemoglobin subunit delta)
- HBEGF (heparin binding EGF like growth factor)
- HES1 (hes family bHLH transcription factor 1)
- HK2 (hexokinase 2)
- ICAM1 (intercellular adhesion molecule 1)
- IER3 (immediate early response 3)
- IGF1 (insulin like growth factor 1)
- IGHM (immunoglobulin heavy constant mu)
- IGL (immunoglobulin lambda locus)
- INPP1 (inositol polyphosphate-1-phosphatase)
- IPO13 (importin 13)
- JCHAIN (joining chain of multimeric IgA and IgM)
- JMJD6 (jumonji domain containing 6, arginine demethylase and lysine hydroxylase)
- KIT (KIT proto-oncogene, receptor tyrosine kinase)
- KRT18 (keratin 18)
- KRT23 (keratin 23)
- LCN2 (lipocalin 2)
- LIF (LIF interleukin 6 family cytokine)
- LOC100505650
- MAB21L2 (mab-21 like 2)
- MAFF (MAF bZIP transcription factor F)
- MAP2K3 (mitogen-activated protein kinase kinase 3)
- MBNL2 (muscleblind like splicing regulator 2)
- MMP9 (matrix metallopeptidase 9)
- MYOF (myoferlin)
- NOP16 (NOP16 nucleolar protein)
- NOP2 (NOP2 nucleolar protein)
- PAWR (pro-apoptotic WT1 regulator)
- PDLIM5 (PDZ and LIM domain 5)
- PFKP (phosphofructokinase, platelet)
- PHACTR2 (phosphatase and actin regulator 2)
- PHLDA1 (pleckstrin homology like domain family A member 1)
- PHLDA2 (pleckstrin homology like domain family A member 2)
- PLOD2 (procollagen-lysine,2-oxoglutarate 5-dioxygenase 2)
- PTGDS (prostaglandin D2 synthase)
- RAPGEF5 (Rap guanine nucleotide exchange factor 5)
- REXO2 (RNA exonuclease 2)
- RGS5 (regulator of G protein signaling 5)
- RRS1 (regulator of ribosome synthesis 1)
- SELENOP (selenoprotein P)
- SERPINE1 (serpin family E member 1)
- SINHCAF (SIN3-HDAC complex associated factor)
- SLC14A1 (solute carrier family 14 member 1 (Kidd blood group))
- SLC16A3 (solute carrier family 16 member 3)
- SLC20A1 (solute carrier family 20 member 1)
- SLC35F2 (solute carrier family 35 member F2)
- SLC38A2 (solute carrier family 38 member 2)
- SLC5A6 (solute carrier family 5 member 6)
- SOX4 (SRY-box transcription factor 4)
- SPTAN1 (spectrin alpha, non-erythrocytic 1)
- SPTBN1 (spectrin beta, non-erythrocytic 1)
- STC1 (stanniocalcin 1)
- STEAP1 (STEAP family member 1)
- SYT1 (synaptotagmin 1)
- TACC1 (transforming acidic coiled-coil containing protein 1)
- TACSTD2 (tumor associated calcium signal transducer 2)
- TENT5C (terminal nucleotidyltransferase 5C)
- TFF3 (trefoil factor 3)
- TFPI2 (tissue factor pathway inhibitor 2)
- TFRC (transferrin receptor)
- TGFBR2 (transforming growth factor beta receptor 2)
- TM4SF1 (transmembrane 4 L six family member 1)
- TNC (tenascin C)
- TNFRSF12A (TNF receptor superfamily member 12A)
- TRPV2 (transient receptor potential cation channel subfamily V member 2)

Set: LJP009 HEPG2 24H-regorafenib-1.11
